Gene set: BRD-A04756508_NORGESTIMATE_MCF7_6.0_h_10.0_um
Species: Homo sapiens
Database: Harmonizome dataset LINCS L1000 CMAP Signatures of Differentially Expressed Genes for Small Molecules
Set type: small molecule perturbation
Association: gene-small molecule associations by differential expression of gene following small molecule perturbation
Measurement: gene expression by L1000 assay

Increased expression (44):
1060P11.3, ACTN1, AMIGO2, ANKRD10, ATP11B, C1QA, C1QB, CAMK2N1, CXCL13, DDIT4, DEPTOR, EXT1, FBLN1, FBN1, GBP1, HERPUD1, HLA-C, HLA-F, HOMER3, HOXB6, HSPA6, IDO1, IGHM, IGKV1-5, IGKV4-1,
IGL, IGLJ3, IGLV2-23, IL32, ITGA4, ITGA6, JCHAIN, LIMCH1, PDGFRA, SFTPA2, SFTPB, SRD5A1, TMEM176B, TPD52, TRIM2, VEGFA, WARS1, WDR7, XIST

Decreased expression (19):
ABAT, BEX1, EIF5A, FABP5, HP, MARCKSL1, NFIB, NUTF2, PEG3, RPA3, RPL27A, RPS11, SLIRP, TCN1, TGFBI, TM4SF1, TMSB15A, TPPP3, YWHAE
